Organism: Homo sapiens
Source: Enrichr library LINCS L1000 Chem Pert
Set type: genes differentially expressed after treatment with a drug or compound
Resource: https://clue.io/

Up-regulated or higher (53):
TFDP1 CHD8 INSRR WASF3 CASKIN2 CUL5 GPER1 CCT6A RPN1 ANKRD27 DIAPH1 LSR HECA PKP3 COL1A1 AJAP1 CALD1 POU5F1P4 ATP11B CCNA2 MIA2 ADCY3 SYNE2 CENPN COA1
HTT NOTCH1 GPATCH3 CAPN1 VPS26C CYTH2 CCNF CD40 VCAM1 FAM234B CBX4 CCZ1 CAPN10 HROB LINC00588 CRISP1 AKAP13 CCT8L2 ESR1 KLF3-AS1 ENSA RENBP DYNC1LI2 CEP68 ATP5MJ
DACT1 OXCT1 AKAP8

Down-regulated or lower (52):
ABHD6, ACRV1, AFF1, ALX3, AOAH, AP3S2, APBA2, ARSD, BRD3OS, BZW1, CALD1, CALM1, CCPG1, CDC40, CLPTM1, COPB2, CYP51A1, DOC2B, DPP6, FTCD, GABRQ, GAPVD1, GGTLC2, GIP, GNA11,
GPC4, GRAMD4, GRIN2C, HEMK1, HNRNPL, HS3ST1, HUS1, IGFBP1, IGFBP2, INPP5B, KCNJ12, KLK13, LAMA3, LINC00652, MRPL19, NFE2L2, NIPSNAP2, NUP133, PDIA6, PSMG1, RFX5, SERPINA6, SESN1, SH3BP5, ST7,
TCERG1, TRPM3

Gene list: CPC006 MCF7 6H-vx-680-10.0
